Organism: Homo sapiens
Source: Enrichr library RNAseq Automatic GEO Signatures Human
Set type: genes differentially expressed between conditions of a GEO RNA-seq study

Up-regulated or higher (250):
ABCA4, ABCB1, ABHD2, ABTB3, AC023283.1, AC254944.1, ADAM15, ADAMTS9, AJUBA, AKR1B1, ALDOA, APH1A, ARHGAP28, ASMT, ATP1A2, ATRNL1, BAIAP2L1, BCAT1, BIRC5, BLM, BMF, BMP7, BRI3BP, C6orf141, CBLN1,
CBR1, CCDC3, CD81, CDC20, CDC25B, CDC6, CDCA4, CDCA5, CDIP1, CEP170B, CERS2, CH17-39B16.1, CHAF1A, CHEK1, CKS1B, CLDN1, CLMN, CNNM4, COL12A1, COL25A1, COL2A1, COL4A3, COL4A4, CRABP2, CRY1,
DMD, DOCK8, DTL, DYNC2I2, EDNRB, EEF1G, EFCAB10, EMP2, ENPP2, EPHA3, ERMN, ESPL1, ESYT1, FADS2, FAM234B, FKBP9, FLOT2, FMN1, FMO2, FOXM1, FREM2, FZD1, FZD5, GABRQ, GALNT10,
GBP1, GINS2, GNB3, GPRC5B, GRM1, GSG1, GUCA1A, H1-2, H1-4, H2AC11, H2AC13, H2AC17, H2AC18, H2AC20, H2AC21, H2AC7, H2AC8, H2BC11, H2BC13, H2BC17, H2BC18, H2BC21, H2BC4, H2BC5, H2BC7,
H2BC8, H3C10, H3C12, H3C13, H3C14, H3C15, H3C2, H3C4, H4C11, H4C14, H4C2, H4C3, H4C4, H4C8, HAUS4, HMCES, HMGB3, HMMR, HNRNPAB, IDH1, IFITM1, IFITM3, IGFBP3, IL9R, ILDR2,
IMPG2, IQGAP2, JAG1, JPT1, KCNS3, KCTD12, KIF2C, KLHL5, LAMA1, LAPTM4B, LDHA, LGR5, LHFPL2, LIG1, LIMA1, LRRC17, LTBP1, MAN2A1, MCHR1, MCM10, MCM2, MCM3, MCM5, MGST1, MPP2,
MPP7, MRPL10, MRPL37, MTFP1, MTPN, MYBL2, NAV3, NCAPD2, NDRG1, NEB, NEDD9, NFASC, NME1-NME2, NR3C1, NUP210, ORC1, P4HA1, PARM1, PCDHAC2, PDE6A, PDE6H, PEDS1-UBE2V1, PGAM1, PHGDH, PIK3C2B,
PITPNA, PLCB1, PLCD3, PLK1, PLP2, PLS3, POMGNT2, PPFIBP2, PRC1, PRIM1, PRKAR2B, PRKCQ, PRND, PROM1, PTPRT, PYCR1, RBM47, RBMX2, RCAN2, RFTN1, RP1-34B20.21, RP11-293I14.2, RP11-371A22.1, RP11-548K23.11, RP11-73M18.2,
RP13-1032I1.10, RP5-850E9.3, RRBP1, RRM1, RTL9, RXRG, SDC4, SEMA3F, SH3BGRL, SLC13A4, SLC1A3, SLC29A1, SLC29A4, SLC2A1, SLC38A5, SLC3A2, SLC44A2, SLC7A5, SNHG32, SNX12, SOD1, SRPX, STK17B, SULF1, SUSD2,
SYTL4, TBC1D1, TDRD9, TIMP2, TIMP3, TK1, TMEM132C, TMEM203, TPI1, TRIAP1, TRPM1, TRPM3, TSPAN9, TTR, TUBA1C, TYRO3, UHRF1, VCL, VSX2, WBP1L, WSCD1, YAP1, YWHAH, ZDHHC7, ZNF536

Down-regulated or lower (250):
CORO2B, KCNC4, LDB3, GABRA2, SLC8A3, VN1R82P, ITGB1P1, DNAAF4, PLXDC2, KIF5C, AP000769.1, CHST1, ANKRD36, PPP1R17, B3GALT2, TMEM255A, ZBTB20, AUTS2, KIF5A, MFAP4, FNDC5, SNAP25, COL1A2, SCAMP5, REPS2,
PLCL2, CDH12, PDZD4, GALNT16, KIAA0408, ZNF493, C21orf91, CTD-2290P7.1, TOB1, ARRB1, ZFPM2, ACSL1, HLX, SLC4A8, MAP6, UNC5C, CELF2, PHLDA1, DOCK4, FAM171B, GPR26, FGF11, CTNND2, TMEM212, FUT9,
SEMA6A, ID4, CPLX2, MTRNR2L12, RNF103, DKK3, EPHA4, ADRA2C, CXCL11, LRP8, SORL1, AMPH, ESRRG, ENOX1, CHODL, SETBP1, ONECUT2, LRRC53, PLEKHA6, BTBD8, KLF12, ZBTB37, MYO6, ADAMTSL3, TANC2,
NRP2, AKT3, CYSLTR1, ATP1B2, CHRNA3, MICAL1, MTRNR2L6, TACC2, RP11-466H18.1, RP11-1280N14.3, MARK1, RP11-124L9.2, SULF2, BICD1, KCNN3, UNC80, APBA1, LGR4, CASD1, PPP2R2B, RPRM, EPB41L3, MYOG, DNAJC19P9, ADAMTS3,
TPPP, SLC2A5, SAMD5, SGCD, CBFA2T2, FARP1, TFAP2C, SHF, ABRACL, CBLB, CACNA2D1, FSTL4, ZNF528, CHGB, GRIA3, DACH1, SLC16A2, IGF1, AL023875.1, ARL4C, MCF2L2, KCNK1, NFAT5, PGAP1, CHST8,
SCN8A, NPTX1, RALGAPA1P1, KCNH1, APLP1, RAB30, THSD7B, CHGA, FRK, AC006116.27, LOXL4, THEM7P, MAP1A, TMEM63C, TMEM182, ARK2C, PTPRU, GRIK3, MTRNR2L8, CYLD, FSD1L, GIPR, DAPK2, CACNA1G, SEMA3C,
L1CAM, DMBT1, SATB2, CER1, XKR7, AADAT, FRMD3, SCP2, MYT1, TENM4, MYLIP, MTRNR2L1, THBS1, BDNF, NPPA, NCAM1, FHOD3, AKAP12, FSIP2, CABP7, L1TD1, TBC1D8B, ADAMTS2, NHLH1, MBD5,
AP5M1, SLC22A23, SCARB2, CFAP54, ERICH3, CXXC4, STXBP1, TMEM178B, CDHR1, CPE, SEZ6L, RGS6, JAKMIP2, CTD-2287O16.1, SCG3, ARRDC3, CDKAL1, HCFC2, RUNX1T1, DCX, NAIP, HTRA1, CHRNA1, MEF2A, KALRN,
PCDH8, TTC29, GRIN2A, OLFM1, RASA4, CADM2, TNIK, ATP2B4, SLC17A7, SPRY4, ST6GAL2, NHSL2, MAP2, NEUROD4, HIVEP2, EML6, MARCHF4, SRRM4, RTN1, NEFL, WNT16, ELAVL2, DIPK2A, SH3PXD2A, ITGA7,
STX1A, THBS3, VGF, NEUROD2, TMEM45A, RP11-288C17.3, SERGEF, ELAVL4, FYN, TMOD2, SERINC5, UNC13A, GPR158, KPNA5, ZDHHC11B, ANKRD36C, ZNF704, GALNT7, DHRS7C, PRKCE, PCDH9, CAMK4, GMIP, SYT6, SCN3A

Gene list: Otx2 Distal Shapes Medulloblastoma GSE92583 1
Study: GSE92583
